Cyclosporin A_AN3 CA
Homo sapiens, Harmonizome dataset Tahoe Therapeutics Tahoe 100M Perturbation Atlas

Cyclosporin A perturbation in AN3 CA cell line (Tahoe Therapeutics)

Set type: drug perturbation
Association: gene-drug perturbation associations by differential expression of gene following drug perturbation
Measurement: gene expression by RNA-seq

Increased expression (100):
- VEGFA (vascular endothelial growth factor A)
- PABPC1 (poly(A) binding protein cytoplasmic 1)
- EEF2 (eukaryotic translation elongation factor 2)
- GBE1 (1,4-alpha-glucan branching enzyme 1)
- HNRNPA1 (heterogeneous nuclear ribonucleoprotein A1)
- RPL3 (ribosomal protein L3)
- FLNB (filamin B)
- EGR1 (early growth response 1)
- NCOR2 (nuclear receptor corepressor 2)
- NUMA1 (nuclear mitotic apparatus protein 1)
- FLNA (filamin A)
- BTBD3 (BTB domain containing 3)
- FN1 (fibronectin 1)
- PRELID2 (PRELI domain containing 2)
- MACF1 (microtubule actin crosslinking factor 1)
- SF3B1 (splicing factor 3b subunit 1)
- TNKS2 (tankyrase 2)
- EEF1A1 (eukaryotic translation elongation factor 1 alpha 1)
- BBX (BBX high mobility group box domain containing)
- GSE1 (Gse1 coiled-coil protein)
- SIK3 (SIK family kinase 3)
- FNIP1 (folliculin interacting protein 1)
- CDK19 (cyclin dependent kinase 19)
- DBN1 (drebrin 1)
- CEP250 (centrosomal protein 250)
- TMSB4X (thymosin beta 4 X-linked)
- ZMIZ1 (zinc finger MIZ-type containing 1)
- MED13L (mediator complex subunit 13L)
- MYH9 (myosin heavy chain 9)
- BHLHE40 (basic helix-loop-helix family member e40)
- KMT2C (lysine methyltransferase 2C)
- QKI (QKI, KH domain containing RNA binding)
- BNIP3 (BCL2 interacting protein 3)
- TNIP1 (TNFAIP3 interacting protein 1)
- MEST (mesoderm specific transcript)
- ARID1A (AT-rich interaction domain 1A)
- USP9X (ubiquitin specific peptidase 9 X-linked)
- RAD23B (RAD23 nucleotide excision repair protein B)
- UBR5 (ubiquitin protein ligase E3 component n-recognin 5)
- HIF1A (hypoxia inducible factor 1 subunit alpha)
- PTPRF (protein tyrosine phosphatase receptor type F)
- PTTG1IP (PTTG1 interacting protein)
- CSNK1A1 (casein kinase 1 alpha 1)
- HUWE1 (HECT, UBA and WWE domain containing E3 ubiquitin protein ligase 1)
- ZNF516 (zinc finger protein 516)
- SFTPA2 (surfactant protein A2)
- SRRM2 (serine/arginine repetitive matrix 2)
- PLEC (plectin)
- RAD51B (RAD51 paralog B)
- KIF1A (kinesin family member 1A)
- MYOF (myoferlin)
- DYNC1H1 (dynein cytoplasmic 1 heavy chain 1)
- HIPK2 (homeodomain interacting protein kinase 2)
- SPTBN1 (spectrin beta, non-erythrocytic 1)
- THSD4 (thrombospondin type 1 domain containing 4)
- EYA1 (EYA transcriptional coactivator and phosphatase 1)
- TAF15 (TATA-box binding protein associated factor 15)
- FAM13A (family with sequence similarity 13 member A)
- PRRC2A (proline rich coiled-coil 2A)
- EIF3E (eukaryotic translation initiation factor 3 subunit E)
- EGLN1 (egl-9 family hypoxia inducible factor 1)
- NDRG1 (N-myc downstream regulated 1)
- COPA (coat protein complex I subunit alpha)
- MED15 (mediator complex subunit 15)
- APLP2 (amyloid beta precursor like protein 2)
- SREBF2 (sterol regulatory element binding transcription factor 2)
- PPFIBP1 (PPFIB scaffold protein 1)
- NUP58 (nucleoporin 58)
- KDM4C (lysine demethylase 4C)
- APP (amyloid beta precursor protein)
- TRERF1 (transcriptional regulating factor 1)
- PDK4 (pyruvate dehydrogenase kinase 4)
- LRRFIP1 (LRR binding FLII interacting protein 1)
- NFYA (nuclear transcription factor Y subunit alpha)
- ATXN2L (ataxin 2 like)
- AKAP9 (A-kinase anchoring protein 9)
- RYBP (RING1 and YY1 binding protein)
- SMTN (smoothelin)
- RAB6A (RAB6A, member RAS oncogene family)
- LUC7L2 (LUC7 like 2, pre-mRNA splicing factor)
- EGFR (epidermal growth factor receptor)
- GSN (gelsolin)
- FEM1C (fem-1 homolog C)
- NUDCD3 (NudC domain containing 3)
- SQSTM1 (sequestosome 1)
- DDIT4 (DNA damage inducible transcript 4)
- IGF2 (insulin like growth factor 2)
- PDE10A (phosphodiesterase 10A)
- PLS3 (plastin 3)
- SKIL (SKI like proto-oncogene)
- FAR1 (fatty acyl-CoA reductase 1)
- BTAF1 (B-TFIID TATA-box binding protein associated factor 1)
- UBA6 (ubiquitin like modifier activating enzyme 6)
- FUS (FUS DNA/RNA binding protein)
- ZNF451 (zinc finger protein 451)
- CLEC16A (C-type lectin domain containing 16A)
- SSBP3 (single stranded DNA binding protein 3)
- TOP2B (DNA topoisomerase II beta)
- EHMT1 (euchromatic histone lysine methyltransferase 1)
- KMT2E (lysine methyltransferase 2E (inactive))

Decreased expression (100):
- VIM (vimentin)
- GAPDH (glyceraldehyde-3-phosphate dehydrogenase)
- PEG10 (paternally expressed 10)
- MGP (matrix Gla protein)
- HSP90AB1 (heat shock protein 90 alpha family class B member 1)
- SCD (stearoyl-CoA desaturase)
- RPLP1 (ribosomal protein lateral stalk subunit P1)
- HSPA5 (heat shock protein family A (Hsp70) member 5)
- TMSB10 (thymosin beta 10)
- RPS6 (ribosomal protein S6)
- RPS24 (ribosomal protein S24)
- ENO1 (enolase 1)
- HSP90AA1 (heat shock protein 90 alpha family class A member 1)
- PTMA (prothymosin alpha)
- PRKG1 (protein kinase cGMP-dependent 1)
- TPT1 (tumor protein, translationally-controlled 1)
- RPS8 (ribosomal protein S8)
- RPL26 (ribosomal protein L26)
- HMGB1 (high mobility group box 1)
- RPS27A (ribosomal protein S27a)
- NPM1 (nucleophosmin 1)
- UBC (ubiquitin C)
- LDHA (lactate dehydrogenase A)
- RPLP2 (ribosomal protein lateral stalk subunit P2)
- IER3 (immediate early response 3)
- RPL12 (ribosomal protein L12)
- RPS2 (ribosomal protein S2)
- RBM25 (RNA binding motif protein 25)
- MT2A (metallothionein 2A)
- RPS4X (ribosomal protein S4 X-linked)
- KHDRBS1 (KH RNA binding domain containing, signal transduction associated 1)
- PCBP2 (poly(rC) binding protein 2)
- RPL34 (ribosomal protein L34)
- CTNNA1 (catenin alpha 1)
- DEK (DEK proto-oncogene)
- RPL23 (ribosomal protein L23)
- AHNAK (AHNAK nucleoprotein)
- FTL (ferritin light chain)
- RPL31 (ribosomal protein L31)
- HNRNPA2B1 (heterogeneous nuclear ribonucleoprotein A2/B1)
- RPS20 (ribosomal protein S20)
- PDE4D (phosphodiesterase 4D)
- RPS23 (ribosomal protein S23)
- HMGA2 (high mobility group AT-hook 2)
- RPL36 (ribosomal protein L36)
- RPL35A (ribosomal protein L35a)
- COL1A2 (collagen type I alpha 2 chain)
- DNAJC1 (DnaJ heat shock protein family (Hsp40) member C1)
- RANBP17 (RAN binding protein 17)
- RPL28 (ribosomal protein L28)
- ACTG1 (actin gamma 1)
- RPS25 (ribosomal protein S25)
- SEPTIN11 (septin 11)
- CENPE (centromere protein E)
- RPS5 (ribosomal protein S5)
- RPS3 (ribosomal protein S3)
- RPL37A (ribosomal protein L37a)
- YWHAZ (tyrosine 3-monooxygenase/tryptophan 5-monooxygenase activation protein zeta)
- RPS14 (ribosomal protein S14)
- TAF1D (TATA-box binding protein associated factor, RNA polymerase I subunit D)
- SMC4 (structural maintenance of chromosomes 4)
- RPL5 (ribosomal protein L5)
- HSPD1 (heat shock protein family D (Hsp60) member 1)
- S100A9 (S100 calcium binding protein A9)
- EXOC6B (exocyst complex component 6B)
- ASPM (assembly factor for spindle microtubules)
- FBXL17 (F-box and leucine rich repeat protein 17)
- YBX1 (Y-box binding protein 1)
- RPL13A (ribosomal protein L13a)
- NUCKS1 (nuclear casein kinase and cyclin dependent kinase substrate 1)
- ARL6IP1 (ARL6 interacting reticulophagy regulator 1)
- GMDS (GDP-mannose 4,6-dehydratase)
- VPS13B (vacuolar protein sorting 13 homolog B)
- CALM2 (calmodulin 2)
- RPL8 (ribosomal protein L8)
- CADM2 (cell adhesion molecule 2)
- SOS1 (SOS Ras/Rac guanine nucleotide exchange factor 1)
- RPS16 (ribosomal protein S16)
- EIF4G2 (eukaryotic translation initiation factor 4 gamma 2)
- CTNNB1 (catenin beta 1)
- BCAS3 (BCAS3 microtubule associated cell migration factor)
- ATRX (ATRX chromatin remodeler)
- NOP58 (NOP58 ribonucleoprotein)
- RPS13 (ribosomal protein S13)
- DUSP6 (dual specificity phosphatase 6)
- RPS29 (ribosomal protein S29)
- HMGA1 (high mobility group AT-hook 1)
- RPS21 (ribosomal protein S21)
- PNRC1 (proline rich nuclear receptor coactivator 1)
- ARB2A (ARB2 cotranscriptional regulator A)
- CENPF (centromere protein F)
- MATR3 (matrin 3)
- RPL19 (ribosomal protein L19)
- DIAPH3 (diaphanous related formin 3)
- B3GALT1 (beta-1,3-galactosyltransferase 1)
- TRA2A (transformer 2 alpha homolog)
- PCM1 (pericentriolar material 1)
- UBE3C (ubiquitin protein ligase E3C)
- KPNB1 (karyopherin subunit beta 1)
- HNRNPK (heterogeneous nuclear ribonucleoprotein K)
